# Fusaric-Acid

Organism: Homo sapiens
Source: Enrichr library LINCS L1000 Chem Pert Consensus Sigs
Set type: genes differentially expressed after treatment with a drug or compound
Resource: https://maayanlab.cloud/sigcom-lincs/#/Download

Up-regulated or higher (240):
ACAA2, ACTN2, AHSG, AK5, ALCAM, ANPEP, APOC1, AREG, ARL4A, ARMCX6, B3GNT2, BCL3, BECN1, BST2, CA2, CAB39, CAND2, CAPRIN2, CASP2, CBFB, CCDC90B, CD164, CD52, CD58, CD69,
CDH6, CDK1, CDKN2A, CDR2L, CFH, CHAC1, CHI3L1, CHKB, CHL1, CHP1, CKM, COG7, COL6A3, COL9A3, CSRP3, CTNNB1, CTNND1, CYBRD1, CYCS, CYTIP, DCTD, DLC1, DLK1, DNAJC9, DOCK1,
DOCK10, DOK5, DONSON, DUSP2, EGR2, EIF2S3, EIF5, EML3, ENG, ETF1, EVI2A, F2RL1, FCER1A, FEN1, FHOD1, FOLR1, FPGS, FST, FTH1, GALC, GATA6, GINS2, GMPR, GOLGA8A, GRAMD1C,
GRB14, HAUS4, HBZ, HHEX, HMBS, HMGB2, HMGN1, HNRNPL, HOXC4, ICAM2, ID4, IFITM2, IFITM3, IFRD2, IL6ST, INHBA, IQGAP2, IRS2, ITFG1, ITGB3, JCAD, JMJD6, KANSL2, KCNE4, KLF1,
KLHL41, KLK6, KPNA2, KRT8, LAMP5, LAT2, LEPR, LGALS8, LGR5, LMO2, LSM5, LXN, LY6E, LY96, MAFF, MARCKSL1, MB, MBOAT7, MCM2, MCM4, MCM5, MDK, MDN1, MELK, MLF1,
MPDZ, MUC16, MXRA7, MYD88, MYL1, MYL2, MYL4, MYOF, MYRF, NAV3, NCAPD3, NEK7, NFE2, NFE2L2, NLRP2, NOP10, NPR1, NPY, NR4A2, NUP85, OAT, OBSL1, OGT, OXTR, P2RX5,
PCLAF, PCNA, PDE4B, PDE4DIP, PDZD2, PEG3, PENK, PERP, PIM1, PLCB1, PLIN3, PLK2, PLK3, PLSCR3, PMM2, PODXL, POLE2, POSTN, PPP1R16B, PPP2R3C, PTPRE, PTS, PTTG1, PUF60, RASA1,
RBP1, REEP5, RELN, RESF1, RFC2, RGS1, RGS2, RGS4, RNF11, RNF130, RPA3, RRM2, RRP12, RRP8, RTN2, SC5D, SCG5, SELENOT, SERPINA7, SERPINE2, SEZ6L2, SGK1, SH3BP4, SIDT2, SINHCAF,
SLBP, SLC11A2, SLC25A14, SLC5A6, SLN, SOX11, SOX17, SP140L, SPRY1, SPRY4, SREK1, STARD13, SULF1, TAF10, TAL1, TCTA, TFR2, TFRC, TGFBR2, THBS2, TNNC1, TNNC2, TNNI1, TNNT1, TPM3,
TPM4, TRIB2, TRMT11, TTN, TYMS, TZMP1, UGT2B28, USP13, VCPKMT, VEGFC, WASF1, WEE1, ZNF239, ZNF331, ZWINT

Down-regulated or lower (249):
A2M ADCY9 ADIRF ADM AHNAK2 AKR1B10 AKR1C3 ALDOA ALOX5 ANK2 ANKS1A ANXA6 AOC1 AP2M1 APOD AQP1 AQP3 ASCL1 ASPA ASS1 AZU1 BAZ2A BHMT2 BIRC3 BMP2
BPHL BTG1 CALCOCO2 CAPN6 CBX1 CCN3 CDKN1B CEACAM5 CEACAM6 CEACAM7 CFD CIT CLEC3B CLIC4 CNIH4 CNOT4 COG5 COL21A1 COL4A3 CPA3 CPE CREB3L2 CRISP3 CRYAB CRYBG1
CST3 CSTA CTBP2 CTSE CTSH CXCL13 CXCL14 CXCL5 CYB5A CYFIP2 DAAM2 DACH1 DCLK1 DDIT4 DEFA4 DHRS2 DLL3 DNAJB1 DPT DSC2 DSC3 DSG3 DSTN DUOX2 DYNC1LI2
EDNRA EGLN3 EIF1AY EIF3G ELANE EPB41L3 EPHA3 EPHX1 EPS8 EXPH5 FBLN2 FEM1B FERMT1 FGFR1 FGR FLNA FLRT3 FNDC3B FRZB GAREM1 GEM GOLPH3L GPC4 GPI GPM6B
GPNMB HBB HERPUD1 HMG20B HMOX1 HPGD HSPA6 HSPB8 IDH1 IGFBP5 IMPA2 INSM1 INSR ITGA8 ITIH5 JAG1 KBTBD11 KCNG1 KCNJ15 KHDRBS3 KLF5 KRT17 KRT5 L1TD1 LARP6
LEFTY1 LMO3 LPCAT1 LTBP1 MAGEA11 MAOA MAP7 MARCKS MATN2 MFAP4 MGP MKRN1 MMP7 MTHFD2 MUC5B MYH11 MYOC NAV2 NDNF NDUFV1 NEBL NFATC3 NFE2L1 NFIB NFIL3
NLGN1 NRN1 NTRK2 NUCKS1 NUPR1 OLFM4 OS9 P4HB PCOLCE2 PCYOX1 PDZRN4 PI3 PID1 PIN1 PKM PLCB4 PLPP3 PPP1R3C PPP2R5E PRDX2 PRSS12 PRTN3 PSAP PSCA PTH2R
PTPRD PYGB RAP2A RASA4 RASSF4 RCN1 RET RFNG RHCG RNASE1 RNASE2 RNASE3 RNF167 ROBO1 RPS4Y1 RRAGD RRBP1 RUNX1T1 S100A12 S100A14 S100A2 S100A6 S100A8 S100A9 S100P
SCGB2A2 SCNN1A SEC31A SELENOP SERPINA3 SERPINA5 SERPINB5 SFRP1 SFTPA2 SLC26A2 SLC75A1 SLCO4C1 SNX11 SNX7 SPARC SPART SPINK1 SPOCK1 STK26 SULT1C2 SYT1 TBX3 TCEAL9 TECR TENT5A
TGFBI TGFBR3 TIAM1 TMEM45A TNFAIP2 TNFAIP6 TOX3 TPD52 TPSAB1 TPSB2 TRIM2 TRIM29 TUBB2A TUBB2B TWIST1 TXNDC9 TXNIP UPK1A VAT1 VPS28 WFDC1 WIPI1 ZBTB16 ZDHHC11
